Gene set: MCF7 ALTRETAMINE 10UM 24H
Species: Homo sapiens
Database: Enrichr library Sciplex Drug Perturbation Signatures 2025
Set type: genes differentially expressed after treatment with a drug or compound
Resource: https://jaspar.elixir.no/

Up-regulated or higher (498):
SGCG, RGS6, SMG7, TSTD2, VPS13C, TRPC4AP, CDC37, PRC1, SNX14, FAM20B, CYRIB, STMP1, NRP1, WDR59, ZMYM2, GSN, KCNK2, PLCB4, CTCF, MAP7, KANSL1, PLEKHA5, NOC2L, PURA, RPL7L1,
RPL11, UTRN, AHNAK, CRYBG1, SQLE, XRCC5, LRIF1, YY1, SCAND1, INVS, ATXN2L, SH3BP5, MAPK8, PRKAR1B, CNOT1, PTBP1, UGDH, ERBB4, EMC3, VAPB, WAPL, POLR3A, CPA6, DENND4B, BRD1,
MKLN1, PHF20, VAV3, ILF2, RNF24, RTN4, TTC39B, RABEP1, FKBP4, PPM1E, MGP, MACROD2, COPG2, ZMIZ1, FKTN, RPS20, MIPEP, CD9, ESCO1, TLE5, ANAPC11, INTS7, BARD1, METRNL, LRCH1,
MRTFB, PMEPA1, ARHGAP24, STXBP5, SREBF2, MRRF, TFAP2C, MUC1, ERC2, GPC3, FLNB, GINS1, KAT6B, AGFG1, HMGN1, NPNT, SLC25A24, RERE, WDR20, ZNF141, ZCRB1, ERV3-1, RASAL2, RBM47, TOM1L2,
LRBA, FHIT, NPC2, NETO2, RNF43, SF3B1, HACD2, GPX4, DDAH1, BCLAF1, ERGIC3, STAU1, SRGAP1, PCCA, OPHN1, SECISBP2L, LTBP1, SMC6, LGALS3BP, SLCO3A1, CDC14A, GLB1, RNF41, TMEM245, DDB1,
ITGA3, SPIDR, FDFT1, PTPN12, XPR1, CHD8, SLC35E2B, SKA2, CHDH, EXOC4, CLSTN2, DYRK1A, AAK1, LMAN2L, UNK, PPP3CB, AKAP9, CHCHD3, DHX9, PUM2, ARHGAP10, NHSL1, GPD2, PTPRK, DPM2,
AGR2, BRCA2, CAMSAP1, ARFGEF2, CCDC125, FZR1, PUM1, COL21A1, BAG1, ATP6AP2, ZNF43, GAPDH, MSI2, RBFOX2, NSUN4, MIPOL1, ZDHHC20, BCAR3, GFRA1, WASL, TFDP2, PHACTR2, SDK1, LARP4B, ADIPOR2,
ARHGEF3, R3HDM2, DNAJC15, ARL3, AFF4, ESR1, CAMKMT, SHMT1, ATXN2, TMEM41B, SEM1, ATOSA, POLR2B, MALRD1, IGFBP4, RASA2, PARD3, PICALM, LGR4, STARD13, PBX1, PTPRS, ARHGAP11B, BCAS3, CAND1,
POU2F1, AVL9, DYNC1H1, ZMYND8, SMC5, UBE2R2, NF1, PDE8A, MACROH2A1, HS6ST3, ANKS1B, INPP4B, PARD3B, RANBP10, SMC4, ARHGAP32, BCAS4, PRKAA1, RET, SNAPC3, SCRN1, TULP4, PPP3CA, AURKA, R3HDM1,
NUMB, PSPC1, GPR157, TMEM135, SLC25A39, MORF4L1, TM9SF4, HSP90B1, ARID1A, LOC112694756, ANKRD50, ADAM17, ZFAND3, NRIP1, ZNF106, TRPS1, PLOD2, CLU, STK38, GNPDA1, HSPA9, TK1, CTNND2, NFKB1, PLXDC2,
GDI2, NUP210, ALG3, BTF3L4, WWOX, GOLIM4, SARS2, BICD1, QRICH1, ARHGAP12, MAGT1, SLC12A2, DHCR24, TBC1D5, SMG6, CSDE1, SIKE1, CENPP, CFAP161, GEN1, DNAJB6, PRKDC, CYBA, RTN4RL1, ELMOD3,
CTDSPL2, GSTK1, CUX1, RNF130, RC3H1, JMJD1C, KRT8, EPS15, KIF14, ENTREP1, KIAA1328, LUC7L, YWHAG, ADAMTS19, TCF7L1, EEIG1, FAR1, MRPS18B, RPAP2, CNOT4, CAPNS1, ADRM1, ABTB2, CD44, OSBPL2,
HMGCR, KDM4A, DNM3, KAZN, AP4E1, ZNF148, HM13, TIGAR, DHX34, NCAM2, ELOVL2, ECE1, UGCG, CCT4, SPNS1, CIZ1, TTC39A, CELSR2, DNAJC11, NQO1, IGBP1, DTD1, SBF2, CHN1, PCMT1,
PATJ, WIPF2, SFTPA2, JARID2, PTPRG, UBTD2, TBC1D8, RUFY1, ABHD12, SZRD1, CEP78, MTCH2, RMND1, RABGAP1, PTMA, ZNF804B, TUBA1B, CDYL2, MECOM, RBL2, NCOA3, KPNB1, COA1, LYRM4, ATP1B1,
CDKAL1, GSR, GTF2I, TCF7L2, MBD5, SHROOM2, ELF2, ARPC4-TTLL3, JAK1, MTERF3, CASD1, KAT6A, FDPS, CFAP97D1, DNAJB12, ARB2A, RHOBTB3, MCM7, SPTSSB, RPL3, POLR3C, SETD2, MAST2, VPS72, ARHGAP35,
DYNC2I2, PACS1, DLG5, ATG9A, LLGL2, PXDN, SLC38A2, ENO1, DNMBP, SMG9, MRPS11, TPD52L1, RHOD, NUDT5, PRPF8, TMPRSS4, GTF3A, LMBR1, RHEB, RSL1D1, ACOT7, BPTF, MAP3K1, PCSK1N, RAB6A,
GPC6, IP6K1, MBOAT7, PTK2, THSD4, TANK, DIPK2A, KIFBP, CERS4, PKM, COXFA4, KRT18, SSH1, LDAH, SCAF8, THOC7, ASXL2, GLI3, TGIF1, FUT8, BAZ1B, ZMYM5, MED13L, CTPS2, PDSS2,
SLC25A3, JMY, TBX2, ACSL3, LURAP1L, VPS51, MACF1, TM2D3, EIF4G3, CEP350, FAM168A, SEC61A1, IKZF2, PIK3C2B, SYTL2, RBM33, CASP8AP2, SLC27A4, KTN1, LRPAP1, OXSR1, RNF169, TAOK3, ATP5MC2, MLLT3,
GNB5, EXOC5, CDC25C, GNB1, ACIN1, MAVS, UBL4A, EFTUD2, MBTPS1, TXNDC12, CREB1, PCSK2, NRG3, MAGI3, SLTM, MICALL2, PPARD, CHD6, AOPEP, VCP, DNAJC13, LMCD1, TRRAP, WASHC4, NBEA,
ORAI2, ZFC3H1, STC2, HSPA8, CENPK, TOM1L1, UBAP2, SEPTIN11, SFXN2, TMEM64, PHTF1, ZNRF1, SLC30A5, TBC1D15, ALCAM, PA2G4, SNX5, SRPK1, CCND3, LYST, RABGAP1L, RHPN2, CCT5

Down-regulated or lower (499):
TM9SF3, KIAA0319L, SLC25A25, RNF4, INTS2, EPC1, LRIG1, RPL27, SUMF1, ARID1B, PJA2, SNX29, DDX42, SEC11A, IGFBP5, ZCCHC2, ARSG, CCND1, SMURF2, ELAPOR1, SEMA3C, PCDH7, MLPH, THOC2, AXIN1,
GIPC1, SPTLC2, MYL6, PACS2, PPP6R3, MKI67, VCL, TBL1XR1, RANBP17, MYL12A, ZFR, RPS18, ENSA, NFATC2, DYNC2H1, HS2ST1, SKIL, SMURF1, RGS17, PRDX5, RPL29, PPL, FAF1, RPS16, ZRANB3,
AZIN1, SUPT16H, RAB22A, ATXN7L1, ITGB1, RDX, NUP153, MAP3K20, TGFB2, IDH2, PLA2G12A, RPL31, MAN2A1, PARD6B, H3-3B, CLASP2, MARCHF7, B4GALT1, PCBP3, URI1, RPS5, LARP1, DIP2C, CPLANE1, ABCC5,
ATP2A2, NUP210L, XRCC6, FBXL18, KDM4C, SLC33A1, SLC1A5, RBM15, ANKIB1, ZNF791, LETMD1, PRKD2, MLLT10, ATOX1, WSB1, CMYA5, TOMM20, CELSR1, TOP2B, USP6NL, SMIM14, MREG, HSP90AA1, SYT1, ATP9A,
GRB2, CALCR, CCT3, CENPB, KPNA1, VKORC1L1, GNA12, NPC1, PCED1B, CRTC3, SAP130, RBMX, RPL15, STAT1, SRSF10, DRC4, RAB3GAP2, CINP, NIPBL, TAPBP, MAP3K2, ZSWIM6, ANKRD11, DSCAM, SDAD1,
COBLL1, CAPZA1, TAMM41, HDAC8, RMND5B, ANP32B, JUP, EP300, NSMCE2, SIK3, TCF12, RPS19, ACTG1, RACK1, WDFY3, TFF1, TPT1, RPS6KB1, TPR, RPS27A, HNRNPR, MAPK1IP1L, GRN, TAX1BP1, CDT1,
ZBTB4, DNM2, TP53, MGMT, COX6C, WDPCP, FTL, DGKH, RPLP2, RPS14, ATP11C, PTPN1, DDX56, TOP1, DCDC2, HEXA, GATAD1, NSD1, ADAR, CTSD, GIGYF2, RSF1, IRF3, EEF1B2, RORA,
GYS1, DPM1, PIP4K2A, WDHD1, MICU1, GNAS, NCKAP5, LRP1B, LAMP2, MROH1, ZNF217, SNRPA, TMBIM6, PIK3C2A, RBM39, BCL9L, SENP6, MRPL13, SLC25A43, COPE, SELENOS, TMEM164, HEATR6, HUWE1, DENND1B,
SUCO, WWP1, PLCB1, RPL18, EMCN, RPS4X, RNF115, HELZ, USP9X, HDAC4, TRIO, FBXO16, GDNF, SF3B4, ZIC1, NEBL, CALR, STX12, PEAK1, SVIL, RPL27A, DICER1, ZNF652, PAPSS2, DBNDD1,
ARRDC3, APPBP2, ARFGEF3, GPATCH8, DIAPH2, REPS1, PSMD6, SULF2, USP15, SYNE2, APBB2, ITGB4, TXN2, MPP7, FGF12, MBD4, RAPGEF2, CNOT10, STK24, YWHAB, DMGDH, PTGES3, TMCC1, ETFA, ANKRD28,
COL5A1, BMERB1, NOTCH3, GOLGB1, PPIP5K2, KCNK6, NAA15, CD81, CLDN4, VWA8, TBC1D23, PARP14, PRAG1, MYH9, ZNF292, SLC39A6, CBX5, IFI27, BMPR2, POLR2A, TIMP3, LASP1, SLC7A2, AKAP8L, TPM3,
OFD1, EIF2AK2, PRKCA, MAP3K5, RRP1B, ANK3, CHURC1, GNB2, UACA, PTOV1, ARMC9, NT5C3A, DHDDS, NPEPPS, CSTPP1, HS3ST3A1, PLXNA4, RPL32, MBNL1, ICMT, CHD7, ZNF331, PAWR, DDR1, PCM1,
ACAP2, STRBP, IFI6, SEC31A, POLH, NUP205, KDM2A, FKBP3, LONRF2, PCNX2, EXT1, MAPK3, HIP1, CAPZB, CASK, RPL4, BRI3BP, RPLP1, MEIS2, ROCK1, MACC1, MON2, WWP2, TTC19, HIPK2,
SCAPER, TRIP12, CLDN3, S100A10, GON4L, AGAP1, MDM2, PKN2, LCOR, ZBTB11, HNRNPC, RPS8, GNA14, HP1BP3, FAM168B, AP1G1, DAAM1, MECP2, CHD4, SNTB2, OSBPL1A, STARD10, TMSB10, DNAJB1, TMEM131,
RPL37A, TMEM150C, ATXN7L3B, EPHA6, ACTN1, ELOF1, POTEF, HNRNPA1, CHD9, ZNF83, CST3, ZNF429, NUCKS1, UBA52, LCMT1, ARL15, PABPC1, UBTF, WEE1, TRIM62, XIAP, RNASEK, CAB39, MIDEAS, HIF1A,
SLC39A11, ZFP36L1, ICA1, BMP7, NSD2, PLK2, USP32, TBC1D9, KANTR, TRIM56, ZFYVE16, NBPF19, RPS12, KDM2B, SHROOM3, HLA-E, VMP1, CARMIL1, KYNU, RPL28, MAML3, RNFT1, SHANK2, FAM174B, XBP1,
OST4, ANXA2, RAD51B, RUNX1, PTPRA, PTMS, METTL16, CLDN7, SERINC5, LITAF, BOD1L1, EXOC6B, QSER1, NAPEPLD, CDC42BPA, CTBP2, RPL7A, MFSD12, PTPN21, RAB10, ATAD2, OGDH, RPL36, LDLR, HELZ2,
SMARCC1, ATP5F1B, RPL30, MARCHF6, INSR, RREB1, ZER1, ARF4, UBC, PPP1R12A, CTNNA3, RAP1B, UBR5, SYNCRIP, SET, KRT19, TLK2, LRP11, CYB561, ATXN3, TANC2, DSPP, SMARCC2, MYO1D, MRTFA,
BTBD7, EIF3H, IMMP2L, MYO15B, CYP1B1, MYO10, DST, CORO1B, TFRC, MUC16, ELK4, AGPAT3, CYFIP1, PPM1D, LOC102724023, YWHAZ, TPM4, ETF1, HMGB1, AREG, MTOR, MYO1B, WDR83OS, ATRX, MDN1,
GAB2, SP3, BCL2L11, DHX40, EZR, GREB1, EWSR1, IDI1, RECQL5, SH3RF1, RPS2, KANK2, ABR, FTH1, CYP20A1, GSE1, DCAF7, DGKE, SLC38A1, IQANK1, GREB1L, UBE4B, ZNF277, RPS6
